Organism: Homo sapiens
Source: Enrichr library LINCS L1000 Chem Pert Consensus Sigs
Set type: genes differentially expressed after treatment with a drug or compound
Resource: https://maayanlab.cloud/sigcom-lincs/#/Download

Up-regulated or higher (244):
ABCA8, ABCF1, ADCY1, ADCY9, ADGRF5, ADIPOQ, ADPGK, AKR1C2, ALDH2, ANKRD46, ANOS1, ARHGEF7, ARID4B, ARMCX1, ARMCX2, ATP1A1, AZGP1, BACH2, BASP1, CA12, CAMTA1, CCDC92, CCL19, CCL22, CCNB1,
CCND2, CD200, CD27, CD40, CD48, CDC25B, CDC42EP3, CDKN2A, CDV3, CES1, CHST2, COL6A3, CRYBG1, CS, CSAD, CTPS1, CTSH, CXCL12, CXCL9, CYBRD1, CYP1B1, CYP4B1, DCPH1, DDX10, DIPK1A,
DNTTIP2, DPP4, DRAM1, DST, ECHDC2, EFEMP1, EIF3B, EIF3F, EIF5, ELK3, EMC2, ESR1, EXT1, F12, FAP, FBL, FBP1, FGD6, FGG, FGR, FLNB, FLRT3, FRY, FSD1, FZD2,
G0S2, G6PD, GABBR1, GABRE, GOLGA4, GPATCH8, GPRC5A, GRK5, GSPT1, HAT1, HCK, HDDC2, HHEX, HLA-DMB, HLA-DOB, HLA-DPA1, HLA-DPB1, HSPA8, HSPH1, ID3, IGF2BP3, IRF8, IRS1, IRS2, JAK1,
JCHAIN, KAT6A, KCTD14, KIF2A, KPNA3, LAMP5, LARP4, LCP1, LGALS2, LMNB2, LMO3, LMOD1, LPAR6, LRPPRC, LTA4H, LTB, LUM, LXN, MAOA, MARCKS, ME1, MINDY1, MLPH, MMP7, MPZL2,
MRPS2, MS4A1, MSRB1, MT1E, MTPAP, MZT2A, NAV2, NEFH, NGRN, NME4, NNMT, NOP16, NOTCH2, NPEPL1, NPEPPS, NPY1R, NRGN, NTS, NVL, OPN3, OSBPL10, PACSIN2, PAFAH1B1, PAK1, PAX5,
PCDH9, PCLAF, PDE4A, PELO, PFKM, PGAM1, PIEZO1, PIK3C2B, PLCB1, PLEKHM1, PLIN1, PLIN2, PLXNC1, PMM2, POLR2I, POLR3B, PON3, POSTN, POU2AF1, PPFIBP2, PRC1, PRPF4, PRR15L, PSD3, PSMB5,
PSMD6, PTEN, PTGER3, PTPRG, PTPRK, PWP1, RAD23B, RAN, RANBP2, RAP2C, RARRES1, RFTN1, RGS4, RNH1, RRAS2, RRP8, RTN1, RUBCNL, RUFY3, SCD, SCN3A, SCUBE2, SERPINA1, SERPINA3, SERPINB9,
SFRP1, SFTPB, SFTPD, SIDT2, SLC1A1, SLC22A3, SLC6A14, SLC7A7, SMAD7, SMAGP, SNX13, SOX11, SPRED2, SPTSSA, SQLE, SRGN, STAM, STK10, STK39, STMN4, STX12, SUCLA2, SULT2B1, TAF9, TALDO1,
TBC1D9, TCL1A, TFF1, TFPI, TFPI2, TGM2, TIMM9, TIMP3, TJP2, TKT, TLK1, TMX4, TNC, TRIP12, UBP1, USP3, VCAN, VEGFC, ZEB1

Down-regulated or lower (249):
ACKR3, ACTB, ADAM28, AHNAK2, AK4, ALDH1A3, AMACR, ANKRD11, ANO1, APOL1, AQP1, AQP3, ARG1, ASNS, ATF3, ATP2B1, BANF1, BBX, BCAM, BCAP31, BCHE, BCL7B, BHLHE41, BIK, BPGM,
BPHL, BRD2, C5AR1, CALML3, CD9, CDK2AP2, CHAC1, CLDN10, CLU, COL6A2, COMP, COPE, COPG1, COQ8A, COXFA4L2, CPNE1, CREM, CRIP2, CSRP2, CST7, CTSO, CXADR, CXCL3, CYBA, DAAM1,
DAB2, DCXR, DDB2, DDIT3, DDR2, DDX3Y, DEFB1, DIRAS3, DLK1, DPYSL3, DUSP6, DYNLRB1, E2F2, EFNB2, EIF1AY, EIF4A1, EIF5A, ENO3, ENPP1, ETS1, F13A1, FABP7, FAM107A, FBXO11, FCGBP,
FCHO1, FGFR3, FMO1, FNDC3B, FST, G3BP1, GALNT1, GALNT2, GATM, GDF15, GGH, GLDC, GLG1, GOLT1B, GPM6B, GPRC5B, GUCY1A1, HERC5, HILPDA, HMGCS1, HSD17B2, HSPA2, HSPA5, IFI27, IFI6,
IFIT1, IGFBP3, IL1A, IL6R, ISYNA1, JAG1, KDM5D, KDM6B, KIF5C, KIT, KLF11, KLF5, KLF6, KLF9, KLK6, KRAS, KRT1, KRT5, LAGE3, LEPROT, LGALS3BP, LMO4, LY6D, MAFF, MAGEA1,
MAGEA12, MAGEA3, MAGEA6, MAGT1, MAP7, MBP, MEA1, MFAP2, MID1, MITF, MLC1, MLF1, MPDU1, MRPS18A, MUC5B, MXI1, MXRA5, MYBPC1, MYCBP, NDRG1, NLGN4X, NR1D2, NR1H2, NTRK2, OASL,
P4HA1, P4HB, PADI2, PCDH17, PDIA3, PDIA4, PFKL, PFN1, PHLDA1, PI3, PIPOX, PKIA, PLAGL1, PLP1, PLSCR3, PLTP, PMEPA1, PPDPF, PPP1R15A, PPP2R2B, PROM1, PRPS2, PRSS21, PRTN3, PSAT1,
PSPH, PTHLH, PTN, PTPRN2, PTPRZ1, RAB40B, RAP2A, RCAN1, RNASE1, RPN2, RPS4Y1, RRAGD, RYBP, S100A11, S100A2, SAT1, SCAND1, SDC4, SDCBP, SELENOP, SEMA3A, SH3BGR, SIM2, SLC26A2, SLC39A4,
SLN, SNAPC1, SPATA20, SPIN1, SPINK1, SPINK2, SPINT1, SRC, STAG2, STK38L, TACC1, TAF9B, TCTA, TDO2, TECR, TENT5A, TFF2, TFF3, THBS4, TIPRL, TM7SF3, TMEM45A, TMSB15A, TNFAIP6, TNNC1,
TNNI1, TNNT1, TNNT3, TOB1, TOX, TUBB2B, TXNIP, TYRP1, UBB, USP9Y, VCAM1, VDAC1, VEGFA, VNN1, WIPI1, WT1, WWTR1, YEATS4, YIPF5, YIPF6, ZC2HC1A, ZIC1, ZKSCAN1, ZNF395

Gene set: CP-94253
